Gene list: SEMA7A
Species: Homo sapiens
Database: Harmonizome dataset LINCS L1000 CMAP CRISPR Knockout Consensus Signatures
Description: semaphorin 7A, GPI membrane anchor (John Milton Hagen blood group). The protein encoded by this gene binds to cell surfaces through a glycosylphosphatidylinositol (GPI) linkage. The encoded glycoprotein is found on activated lymphocytes and erythrocytes. This protein may be involved in immunomodulatory and neuronal processes. Defects in this gene can result in loss of bone mineral density (BMD). Three transcript variants encoding different isoforms have been found for this gene.[provided by RefSeq, Mar 2009] (NCBI Entrez Gene Database, 8482)
Link: https://ncbi.nlm.nih.gov/gene/8482
Set type: gene perturbation
Association: gene-gene associations by differential expression of gene A following perturbation of gene B
Measurement: gene expression by L1000 assay

Increased expression (250):
GNAS, GPX3, S100A2, FABP4, KRT7, S100A10, PPL, IFRD2, GAPDH, MAP7, KRT16, PEG10, RBPMS, PLIN1, NXN, IL1RN, KRT18, SPRR1B, ALDH1A1, ADIPOQ, RAD23B, ACSL1, ASPN, SYNGR3, MFAP5,
PHACTR2, PLAAT3, SPRR2B, LIMCH1, CRK, HSPB8, CXCL9, S100A7, PRKCZ, NEAT1, TIMM13, MTA1, LPIN1, KRT6A, HOOK2, TSPAN13, AURKB, KPNB1, KRT17, PNN, ANXA3, POLR2E, PDE3B, RPL10, PITX1,
CXCL10, GALNT14, MGP, PAX6, CCL2, CLTB, PLXNC1, GABRE, PDZK1, SPP1, EPB41L3, KLK11, PRDX2, RASA4, L1CAM, PXDC1, ACTB, PILRB, SOX11, VLDLR, LRP5, SPRR1A, TJP2, CCNA2, KIF20A,
CROCCP2, TBC1D8, BICD2, LCP1, KANK1, KRT6B, ADM, MKNK2, CCR7, CST3, FHL1, TGM1, F5, ADIPOR2, CD55, SNX10, HSPA1A, COL15A1, PSCA, CD36, UTRN, TFF2, PCLAF, RET, SEMA4D,
TMPRSS11E, HMGN3, PURA, CIDEC, BST2, IRAK1, SPRR3, CCNL2, RPS6KA3, PXDN, ATP13A3, HOXC6, FLRT3, PRMT1, PLS3, NOP56, MEX3D, CRY1, LSS, MLXIP, ZFAND5, AP3D1, FMO2, ZNF512B, ITK,
TGFA, SRSF10, DVL1, GCH1, RAB7A, TACC3, PMP22, TRIM44, MRPS2, NIBAN1, DSG3, DLG1, KRT14, ALDH3A2, CARD8, ATP6V0E2, IGSF3, FZD2, WWC3, CDK2AP1, SFTPB, PPP1R1A, NSMF, NPLOC4, POSTN,
FAM120A, JAK1, FAM193B, SERPINB2, NHERF1, TM4SF1, SCAF11, FARP1, SNHG14, TIMP3, CDC34, SNX11, ARPP19, ADCY1, KRT13, DYNLL1, CDV3, CCL19, CLIC3, CD59, ST3GAL1, PGC, ELP1, UCKL1, DUS1L,
PTPRM, SLC27A2, CSAD, PTGIS, EEF2, ZDHHC11, MYC, CLDN1, IVD, GNA11, CCDC86, PCGF3, RBMS1, FADS3, NADK, TLE2, MTCL1, SLC6A14, STX3, LAMB3, LONP1, CLEC2B, LOXL1, CYP26B1, CUL1,
PAK1, SMARCA1, CDC37, ABHD17A, ADGRF5, ACTN4, NBPF10, NARS2, CDK11A, MCOLN1, TFDP1, PER3, NNT, MGAT4B, WASF1, SEC16A, PLK2, MECP2, ARL6IP5, SNX24, PDGFC, NTM, AGPAT2, CBX6, CXADR,
RPL35A, MMP11, IL2RB, CALD1, MYH10, CADM1, ADAM10, PCBP2, CCL8, AP2M1, CUX1, MAGEA1, NKX2-1, NAPA, MBD2, TACSTD2, IMPDH1, NAGK, GSTA1, ST3GAL6, INPP5A, UBE2G2, SRSF1, AGTPBP1, ABHD4

Decreased expression (250):
DLK1, PUF60, ANO10, SRGN, IL1R1, ALCAM, S100P, MDK, ADIRF, CHI3L1, ID4, MT1F, GPM6B, C1orf54, SLC26A3, HEPH, OLFM4, PENK, SCRG1, JCHAIN, MYB, ARL4A, AOC1, HSD11B2, FABP1,
FCGBP, RNASE1, FRZB, PLPP3, MT1X, MT1G, TNNT1, SCG5, ZDHHC6, TSPAN7, ADD3, CLCA1, STEAP1, FXYD6, PITX3, CCL20, MATN2, CLIC5, PID1, SCGB2A1, SATB2, PLP1, PCCA, GRAMD1C, SELENBP1,
EIF5A, SLC30A1, ABCG2, CD9, ITM2C, TARP, FAR2, IFI27, MT1E, GLUD1, LGALS3, GRB7, MT1H, GLOD4, PRUNE2, NPTX2, CSGALNACT1, CYP1B1, MT1M, PDGFRA, GUCY2C, HMGCS2, MRTFB, SEMA5A, DOK5,
KRT20, DIRAS3, GPX2, PEG3, LPAR1, LXN, ENC1, APOBEC3G, CEACAM7, COL14A1, CCL15, HSD11B1, PRKACB, VCAM1, ENPP4, RAB13, GALNT1, IGFBP4, SLC39A4, AK5, ZG16, SERINC5, ERLIN2, EREG, MMP12,
VEGFA, GPM6A, FAM171A1, NPIPB3, CASP10, RUBCNL, MME, MT1HL1, CLEC11A, IFI6, CDH17, CXCL3, PTK2B, AGA, MLF1, RARRES1, CPA3, SUPV3L1, PADI2, TSNAX, DDX11, EPHB2, NOX1, DPEP1, KIFAP3,
NEBL, MUC2, SPON1, CEP15, TRAF5, ARG1, MB, CEACAM5, ISLR, MIPEP, SPON2, CRIP1, GJA1, RAB40B, TCEAL1, COX7A1, GPR137B, RGS4, CTSK, ERI2, PRDX3, HEY1, EGR3, UROS, CLDN8,
HTRA1, SLC12A2, USP7, AZIN1, PLIN2, ABCC4, IL33, TOR3A, ARMCX2, SLN, RNF43, SNAI2, PLA2G2A, SNCA, NR3C2, C1orf115, CHODL, ANK2, RAP1GDS1, TMEM176A, WNT5A, SELE, CHEK2, EMILIN1, GMPR,
FAIM2, ZFP36L2, LY75, PARM1, DACH1, GPA33, IFITM1, FKBP4, LRRC17, LTBP1, DNMBP, PAPSS2, TPST2, SUCLG2, CRABP1, ATP10B, HEXB, SLC2A10, PBLD, ICAM2, SSR3, DIPK1A, TIPRL, PTPRO, RAPGEF5,
HSPA2, RGS10, CFH, RCAN1, FAM107A, IFT27, NT5E, FKBP1B, FKBP9, CTSG, GMPS, CPT1A, LDB3, ACTA1, DEFA6, ALDH1A2, TDP2, VWA5A, MFAP3L, MSLN, ELANE, GPRC5B, SMAD2, GAS6, TMEM106B,
CHP2, TSPAN8, ISYNA1, NDP, ACAT2, PPP2R3C, FLNC, CDC42EP3, DEFA5, MS4A12, NBR1, WFDC2, H2BC5, PER2, NDUFB8, PDE4B, MAGED2, SUCO, CIAO3, BNIP3L, PLEKHF2, MINPP1, SLF2, CHD1L, LEFTY1
